LJP006 HA1E 24H-NVP-TAE684-1.11
Homo sapiens, Enrichr library LINCS L1000 Chem Pert

Set type: genes differentially expressed after treatment with a drug or compound
Resource: https://clue.io/

Up-regulated or higher (111):
- ACADVL (acyl-CoA dehydrogenase very long chain)
- APOBEC3B (apolipoprotein B mRNA editing enzyme catalytic subunit 3B)
- APOL3 (apolipoprotein L3)
- ARG2 (arginase 2)
- BMP2 (bone morphogenetic protein 2)
- BST2 (bone marrow stromal cell antigen 2)
- BTG2 (BTG anti-proliferation factor 2)
- C3 (complement C3)
- CCL2 (C-C motif chemokine ligand 2)
- CCL20 (C-C motif chemokine ligand 20)
- CCL5 (C-C motif chemokine ligand 5)
- CCL8 (C-C motif chemokine ligand 8)
- CD24 (CD24 molecule)
- CEBPD (CCAAT enhancer binding protein delta)
- CFB (complement factor B)
- CHGB (chromogranin B)
- CLU (clusterin)
- CSRP1 (cysteine and glycine rich protein 1)
- CTSS (cathepsin S)
- CXCL1 (C-X-C motif chemokine ligand 1)
- CXCL10 (C-X-C motif chemokine ligand 10)
- CXCL11 (C-X-C motif chemokine ligand 11)
- CXCL3 (C-X-C motif chemokine ligand 3)
- CXCL5 (C-X-C motif chemokine ligand 5)
- CXCL8 (C-X-C motif chemokine ligand 8)
- CXCL9 (C-X-C motif chemokine ligand 9)
- DDX3Y (DEAD-box helicase 3 Y-linked)
- DDX60 (DExD/H-box helicase 60)
- EIF2AK2 (eukaryotic translation initiation factor 2 alpha kinase 2)
- EPAS1 (endothelial PAS domain protein 1)
- FABP4 (fatty acid binding protein 4)
- FHL1 (four and a half LIM domains 1)
- FILIP1L (filamin A interacting protein 1 like)
- GBP1 (guanylate binding protein 1)
- GBP2 (guanylate binding protein 2)
- GPX3 (glutathione peroxidase 3)
- H1-10 (H1.10 linker histone)
- H2BC12 (H2B clustered histone 12)
- HERC5 (HECT and RLD domain containing E3 ubiquitin protein ligase 5)
- HERC6 (HECT and RLD domain containing E3 ubiquitin protein ligase family member 6)
- ICAM1 (intercellular adhesion molecule 1)
- ID1 (inhibitor of DNA binding 1)
- IDO1 (indoleamine 2,3-dioxygenase 1)
- IFI27 (interferon alpha inducible protein 27)
- IFI35 (interferon induced protein 35)
- IFI44 (interferon induced protein 44)
- IFI44L (interferon induced protein 44 like)
- IFI6 (interferon alpha inducible protein 6)
- IFIH1 (interferon induced with helicase C domain 1)
- IFIT1 (interferon induced protein with tetratricopeptide repeats 1)
- IFIT2 (interferon induced protein with tetratricopeptide repeats 2)
- IFIT3 (interferon induced protein with tetratricopeptide repeats 3)
- IFITM1 (interferon induced transmembrane protein 1)
- IGL (immunoglobulin lambda locus)
- IRF6 (interferon regulatory factor 6)
- IRF7 (interferon regulatory factor 7)
- IRF9 (interferon regulatory factor 9)
- ISG15 (ISG15 ubiquitin like modifier)
- ISG20 (interferon stimulated exonuclease gene 20)
- L1CAM (L1 cell adhesion molecule)
- LGALS3BP (galectin 3 binding protein)
- LITAF (lipopolysaccharide induced TNF factor)
- LOC100505650
- MGP (matrix Gla protein)
- MX1 (MX dynamin like GTPase 1)
- MX2 (MX dynamin like GTPase 2)
- MYH11 (myosin heavy chain 11)
- NBL1 (NBL1, DAN family BMP antagonist)
- NEFH (neurofilament heavy chain)
- NFKBIA (NFKB inhibitor alpha)
- NUPR1 (nuclear protein 1, transcriptional regulator)
- OAS1 (2'-5'-oligoadenylate synthetase 1)
- OAS2 (2'-5'-oligoadenylate synthetase 2)
- OAS3 (2'-5'-oligoadenylate synthetase 3)
- OASL (2'-5'-oligoadenylate synthetase like)
- OPTN (optineurin)
- PARP12 (poly(ADP-ribose) polymerase family member 12)
- PAX8 (paired box 8)
- PBX3 (PBX homeobox 3)
- PEBP1 (phosphatidylethanolamine binding protein 1)
- PLSCR1 (phospholipid scramblase 1)
- PRTN3 (proteinase 3)
- RELB (RELB proto-oncogene, NF-kB subunit)
- RFC5 (replication factor C subunit 5)
- RFNG (RFNG O-fucosylpeptide 3-beta-N-acetylglucosaminyltransferase)
- RFX5 (regulatory factor X5)
- RGS5 (regulator of G protein signaling 5)
- RIGI (RNA sensor RIG-I)
- RSAD2 (radical S-adenosyl methionine domain containing 2)
- S100A8 (S100 calcium binding protein A8)
- SAT1 (spermidine/spermine N1-acetyltransferase 1)
- SERPING1 (serpin family G member 1)
- SNN (stannin)
- SOD2 (superoxide dismutase 2)
- SP110 (SP110 nuclear body protein)
- STAP2 (signal transducing adaptor family member 2)
- STAT1 (signal transducer and activator of transcription 1)
- TCIM (transcriptional and immune response regulator)
- TNFAIP2 (TNF alpha induced protein 2)
- TNFAIP3 (TNF alpha induced protein 3)
- TNFAIP8 (TNF alpha induced protein 8)
- TNFSF10 (TNF superfamily member 10)
- TRIM22 (tripartite motif containing 22)
- TXNIP (thioredoxin interacting protein)
- TYMP (thymidine phosphorylase)
- UBA7 (ubiquitin like modifier activating enzyme 7)
- UBE2L6 (ubiquitin conjugating enzyme E2 L6)
- USP18 (ubiquitin specific peptidase 18)
- VAMP8 (vesicle associated membrane protein 8)
- VCAM1 (vascular cell adhesion molecule 1)
- XAF1 (XIAP associated factor 1)

Down-regulated or lower (46):
ASNS MAGEA3 SRP72 ARHGDIB TMEM45A TRAM2 COXFA4L2 MGLL ATP2B1 AK4 MYO1B GALNT6 CPOX TFRC THBS2 EMP1 IGKV4-1 LPCAT1 IL13RA2 IGFBP3 POPDC3 HMOX1 HAPLN1 MUC5B SERPINE2
RGS4 STC2 MSMO1 PDGFRA NEK7 ITGA6 ETV1 FJX1 CHIC2 VEGFA PFDN4 INSIG1 ZC3H15 BCHE CD44 ETV5 OXTR IGFBP1 SORL1 SNAI2 ALDH1A3
